# Lenalidomide (hemihydrate)_MIA PaCa-2

Organism: Homo sapiens
Source: Harmonizome dataset Tahoe Therapeutics Tahoe 100M Perturbation Atlas
Set type: drug perturbation
Association: gene-drug perturbation associations by differential expression of gene following drug perturbation
Measurement: gene expression by RNA-seq

Lenalidomide (hemihydrate) perturbation in MIA PaCa-2 cell line (Tahoe Therapeutics)

Increased expression (100):
MT2A, MT1X, GPRC5A, MT1E, CAPRIN2, TXNRD1, KMT2E, WWTR1, PTPN12, PHLDA1, ITGB1, GPAT3, RPL35A, SLC4A7, IGF2BP3, AREG, RPS6, BIRC3, PTP4A2, TMEM41B, BCAR3, RPL36, PSD3, SLC20A1, TNFRSF6B,
RPS19, PCBP2, FERMT1, TUBB6, SMURF1, ANKRD12, NPAS2, F2R, ANGPTL4, SEC24A, EZR, ANTXR2, DNTTIP1, PDE10A, FOSL1, RTTN, ERBIN, ARL4C, SOCS6, RUNX1, USP12, KTN1, SRSF11, RPS8, EMP1,
RPS23, BARX2, SPRED2, DIAPH1, RPL37A, PMEPA1, RTN4, JMJD1C, EIF5B, CSNK1A1, VEGFC, MINDY2, KPNA4, ZEB1, CXCL8, NIBAN2, ATP2B4, S100A6, CDCP1, KPNB1, IQCJ-SCHIP1, RPS13, SRPK2, ETNK1, UBE2E3,
SLC38A2, TRIP12, ADAM17, PNISR, CCDC88A, PRKCI, TPM4, RPL31, UBXN4, USP11, TSC22D1, KHDRBS1, HMGA1, PPP1R12A, ECPAS, PCM1, NBDY, TFPI, DPYSL2, TRA2B, RPL35, RPS27, RAD50, UBE2D2, RPS6KA3

Decreased expression (100):
- CD44 (CD44 molecule (IN blood group))
- HSPA5 (heat shock protein family A (Hsp70) member 5)
- VIM (vimentin)
- GAPDH (glyceraldehyde-3-phosphate dehydrogenase)
- TP63 (tumor protein p63)
- DLG1 (discs large MAGUK scaffold protein 1)
- NFAT5 (nuclear factor of activated T cells 5)
- HSP90B1 (heat shock protein 90 beta family member 1)
- PTMA (prothymosin alpha)
- SEMA3C (semaphorin 3C)
- HSP90AB1 (heat shock protein 90 alpha family class B member 1)
- CANX (calnexin)
- APP (amyloid beta precursor protein)
- EHBP1 (EH domain binding protein 1)
- MYOF (myoferlin)
- TNS3 (tensin 3)
- AHNAK (AHNAK nucleoprotein)
- EEF2 (eukaryotic translation elongation factor 2)
- SCD (stearoyl-CoA desaturase)
- ZDHHC14 (zDHHC palmitoyltransferase 14)
- EPHA4 (EPH receptor A4)
- ERO1A (endoplasmic reticulum oxidoreductase 1 alpha)
- DOCK11 (dedicator of cytokinesis 11)
- TMSB4X (thymosin beta 4 X-linked)
- SOD2 (superoxide dismutase 2)
- CADM2 (cell adhesion molecule 2)
- SRGAP1 (SLIT-ROBO Rho GTPase activating protein 1)
- PTPRF (protein tyrosine phosphatase receptor type F)
- SP100 (SP100 nuclear body protein)
- LDHA (lactate dehydrogenase A)
- TMEM123 (transmembrane protein 123)
- ZNF217 (zinc finger protein 217)
- MACF1 (microtubule actin crosslinking factor 1)
- HDAC9 (histone deacetylase 9)
- PARP14 (poly(ADP-ribose) polymerase family member 14)
- FTH1 (ferritin heavy chain 1)
- HLA-B (major histocompatibility complex, class I, B)
- CLIP2 (CAP-Gly domain containing linker protein 2)
- ACTG1 (actin gamma 1)
- EGFR (epidermal growth factor receptor)
- RIGI (RNA sensor RIG-I)
- AGAP1 (ArfGAP with GTPase domain, ankyrin repeat and PH domain 1)
- LRRC49 (leucine rich repeat containing 49)
- DYNC1H1 (dynein cytoplasmic 1 heavy chain 1)
- SERPINE1 (serpin family E member 1)
- GBE1 (1,4-alpha-glucan branching enzyme 1)
- HDLBP (high density lipoprotein binding protein)
- RAB7A (RAB7A, member RAS oncogene family)
- RASSF8 (Ras association domain family member 8)
- PODXL (podocalyxin like)
- CFAP299 (cilia and flagella associated protein 299)
- DENND1A (DENN domain containing 1A)
- RNF213 (ring finger protein 213)
- HSP90AA1 (heat shock protein 90 alpha family class A member 1)
- PLK2 (polo like kinase 2)
- KCNMA1 (potassium calcium-activated channel subfamily M alpha 1)
- HNRNPA2B1 (heterogeneous nuclear ribonucleoprotein A2/B1)
- KDM3A (lysine demethylase 3A)
- RPS24 (ribosomal protein S24)
- CSMD3 (CUB and Sushi multiple domains 3)
- EFNA5 (ephrin A5)
- STAT1 (signal transducer and activator of transcription 1)
- ANXA1 (annexin A1)
- SMG1 (SMG1 nonsense mediated mRNA decay associated PI3K related kinase)
- ANXA2 (annexin A2)
- NEK10 (NIMA related kinase 10)
- SRGN (serglycin)
- CALM2 (calmodulin 2)
- ADAR (adenosine deaminase RNA specific)
- CALR (calreticulin)
- BNIP3L (BCL2 interacting protein 3 like)
- AHNAK2 (AHNAK nucleoprotein 2)
- SEMA3A (semaphorin 3A)
- POTEF (POTE ankyrin domain family member F)
- EXOC4 (exocyst complex component 4)
- ZMYND8 (zinc finger MYND-type containing 8)
- LOC112694756 (uncharaterized LOC112694756)
- SQSTM1 (sequestosome 1)
- ENO1 (enolase 1)
- VDAC1 (voltage dependent anion channel 1)
- IMMP2L (inner mitochondrial membrane peptidase subunit 2)
- EIF2AK2 (eukaryotic translation initiation factor 2 alpha kinase 2)
- STK17A (serine/threonine kinase 17a)
- PTTG1IP (PTTG1 interacting protein)
- DDX60L (DExD/H-box 60 like)
- ALDH7A1 (aldehyde dehydrogenase 7 family member A1)
- SPDYA (speedy/RINGO cell cycle regulator family member A)
- PIK3C2A (phosphatidylinositol-4-phosphate 3-kinase catalytic subunit type 2 alpha)
- TANC2 (tetratricopeptide repeat, ankyrin repeat and coiled-coil containing 2)
- LRPPRC (leucine rich pentatricopeptide repeat containing)
- EPB41 (erythrocyte membrane protein band 4.1)
- SLC25A36 (solute carrier family 25 member 36)
- SERPINB9 (serpin family B member 9)
- OAS2 (2'-5'-oligoadenylate synthetase 2)
- NAV2 (neuron navigator 2)
- ANKHD1 (ankyrin repeat and KH domain containing 1)
- PHF3 (PHD finger protein 3)
- FNIP1 (folliculin interacting protein 1)
- AEBP2 (AE binding protein 2)
- EIF4A1 (eukaryotic translation initiation factor 4A1)
